Organism: Homo sapiens
Source: Harmonizome dataset LINCS L1000 CMAP Signatures of Differentially Expressed Genes for Small Molecules
Set type: small molecule perturbation
Association: gene-small molecule associations by differential expression of gene following small molecule perturbation
Measurement: gene expression by L1000 assay

Increased expression (50):
ADM, ALDOC, AXL, BAG3, BNIP3L, CCNE2, CD24, CDKN1A, CEMIP, CLC, COL6A3, CYP51A1, DDIT4, DEPTOR, DUSP1, EGR1, FADS1, FOS, FOSL1, FST, GATM, GPRC5A, H1-0, HK2, HMGCS1,
IDI1, IER2, INSIG1, ISG20, JMJD6, JUN, KDM3A, KRT14, LOXL2, MSMO1, NRG1, P4HA1, PEA15, PFKFB3, PHLDA1, PI3, PLOD2, PPBP, PPIF, SCD, SLC16A3, SMAD3, SQLE, TNS3, TPM2

Decreased expression (19):
NRIP1, LAMP1, RBM47, SIDT2, GATA2, PLCB1, HMGN3, CCL4, MAOA, ARID5B, CENPE, PTGS2, LGALS3, CENPA, 1060P11.3, SMS, KIF20A, ANP32A, CCNF

Set: BRD-K73395020_-666_HT29_6.0_h_10.0_um
